CCN3
Homo sapiens, CM4AI KOLF21J CRISPRi Gene Perturbation Atlas, Harmonizome

Up-regulated genes (199):
TREML1, HSPD1, SUPT16H, TBC1D21, PCDHB9, NR5A1, NTMT1, OTUD6A, CHRM3, CLEC5A, CYP4A11, CDKN2B, KCNJ9, NWD2, PCDHGB4, OOSP2, DEFB134, RAB44, FANCI, HHIPL2, IL10RA, AKNA, CACNA2D4, CLDN16, ADGRG1,
ERICH3, FAM181B, KLHL35, SLC2A5, SAMD9, HLA-DMB, FREM1, UROC1, CCDC90B, PCDH18, SPINK9, FCER2, CMPK2, PRDM9, PHETA2, LOC124903372, ANKRD6, ZNF257, GNG5B, ANGPTL3, ECM2, MAGEA2, H3-5, MAS1, NYX,
CIMAP1D, SPMIP1, ERAP2, MEIS1, ATOH8, TASOR2, ADH4, LAYN, SLC9A3, ZNF534, GOLGA7, PRR18, C6orf58, MYEOV, SHISA3, IL9R, MCCD1, PTGFR, HPGDS, SLC22A10, TPBGL, ATG2B, EPS15L1, TMEM225B, TMEM37,
HCRTR2, PLEKHS1, AMHR2, LRRC73, KIF19, CLEC4E, KLRF1, FOXJ1, ALG10B, FFAR4, COL19A1, OR8D1, CD4, ATAD2B, S100A4, ADAM12, CT55, THEMIS, GPR157, GNRH2, DIO1, SFTA2, MAGEA3, ATP2B3, PITX3,
CLEC6A, BHMT2, FTCDNL1, NARS1, KHDRBS3, ADIPOQ, FBXO47, KL, GPD1, KIAA1755, HHLA2, PTPRH, OR2A12, PLA2G12B, RAD51, LGALS14, TBX19, FSHR, CARD16, PLSCR4, RAB5IF, LRRC24, PLEKHA7, IQCJ, HADH,
CLEC4D, TP53I13, SHLD2, MZB1, CD300E, EVPL, EDN3, CFHR4, TDRD9, SLC2A7, PCDHGB5, ZNF835, REELD1, TOR3A, KDM3B, DEFB1, DIAPH2, TIGIT, IRF8, MAPK11, CSF2RB, MUCL1, LRRN4, SLC36A3, CASP8AP2,
AGAP2, ADIG, TTC36, KLK7, IRX4, GYPE, ING1, TEDDM1, KAZALD1, HTR3D, HTR1B, TGM7, HTR4, KLK3, TCF15, HS3ST6, CDC20B, SF3B4, ADAD2, TRIM67, SLC22A25, MAP3K13, CALHM3, APBB1IP, LOC124906892,
CST4, VAC14, LOC124900192, ERVFRD-1, WNT7A, BMP3, OOSP4A, CNTFR, AVPR1B, LRRC52, CDCP2, EDDM3A, LYNX1, RAX, TTLL8, H3C3, PCDHAC2, GABRR1, XKR3, SCRT1, FOXP3, FGF7, TTLL2, ADAMTS3
